CPC016 A549 24H-BRD-K80348542-10.0
Homo sapiens, Enrichr library LINCS L1000 Chem Pert

Set type: genes differentially expressed after treatment with a drug or compound
Resource: https://clue.io/

Up-regulated or higher (93):
- ARHGAP35 (Rho GTPase activating protein 35)
- RAB3GAP2 (RAB3 GTPase activating non-catalytic protein subunit 2)
- OGFOD1 (2-oxoglutarate and iron dependent oxygenase domain containing 1)
- SLC35A1 (solute carrier family 35 member A1)
- HCG4B (HLA complex group 4B)
- ALDH7A1 (aldehyde dehydrogenase 7 family member A1)
- UGCG (UDP-glucose ceramide glucosyltransferase)
- KCNK1 (potassium two pore domain channel subfamily K member 1)
- CYSLTR2 (cysteinyl leukotriene receptor 2)
- ARID5B (AT-rich interaction domain 5B)
- CHD8 (chromodomain helicase DNA binding protein 8)
- SOX11 (SRY-box transcription factor 11)
- FGF6 (fibroblast growth factor 6)
- GCAT (glycine C-acetyltransferase)
- ALDOC (aldolase, fructose-bisphosphate C)
- HDC (histidine decarboxylase)
- HNF4G (hepatocyte nuclear factor 4 gamma)
- REX1BD (required for excision 1-B domain containing)
- ART1 (ADP-ribosyltransferase 1)
- DYRK1B (dual specificity tyrosine phosphorylation regulated kinase 1B)
- SYK (spleen associated tyrosine kinase)
- AQP1 (aquaporin 1 (Colton blood group))
- HNRNPL (heterogeneous nuclear ribonucleoprotein L)
- MVB12B (multivesicular body subunit 12B)
- FRY (FRY microtubule binding protein)
- EI24 (EI24 autophagy associated transmembrane protein)
- MAP1A (microtubule associated protein 1A)
- DCAF11 (DDB1 and CUL4 associated factor 11)
- GPR22 (G protein-coupled receptor 22)
- CPS1-IT1 (CPS1 intronic transcript 1)
- COBL (cordon-bleu WH2 repeat protein)
- H2AC11 (H2A clustered histone 11)
- CENPF (centromere protein F)
- ATPAF2 (ATP synthase mitochondrial F1 complex assembly factor 2)
- RASA1 (RAS p21 protein activator 1)
- CASP6 (caspase 6)
- NRSN2 (neurensin 2)
- KIF5C (kinesin family member 5C)
- ADIPOR2 (adiponectin receptor 2)
- ATG12 (autophagy related 12)
- PRCP (prolylcarboxypeptidase)
- DDX17 (DEAD-box helicase 17)
- KLK13 (kallikrein related peptidase 13)
- CDADC1 (cytidine and dCMP deaminase domain containing 1)
- FBXW10B (F-box and WD repeat domain containing 10B)
- XPNPEP2 (X-prolyl aminopeptidase 2)
- ASIC2 (acid sensing ion channel subunit 2)
- ITPR1 (inositol 1,4,5-trisphosphate receptor type 1)
- CENPS (centromere protein S)
- C11orf71 (chromosome 11 open reading frame 71)
- NPHP4 (nephrocystin 4)
- GULP1 (GULP PTB domain containing engulfment adaptor 1)
- EPB41L2 (erythrocyte membrane protein band 4.1 like 2)
- ATP2B4 (ATPase plasma membrane Ca2+ transporting 4)
- CCL18 (C-C motif chemokine ligand 18)
- AMDHD2 (amidohydrolase domain containing 2)
- DHRS12 (dehydrogenase/reductase 12)
- FMO2 (flavin containing dimethylaniline monoxygenase 2)
- CRHR1 (corticotropin releasing hormone receptor 1)
- INPP5D (inositol polyphosphate-5-phosphatase D)
- CCDC6 (coiled-coil domain containing 6)
- NFIB (nuclear factor I B)
- EDEM3 (ER degradation enhancing alpha-mannosidase like protein 3)
- ANKRD17 (ankyrin repeat domain 17)
- PPIL2 (peptidylprolyl isomerase like 2)
- CD4 (CD4 molecule)
- CERS4 (ceramide synthase 4)
- HEMK1 (HemK methyltransferase 1, mitochondrial release factors N(5)-glutamine)
- C6orf62 (chromosome 6 open reading frame 62)
- EN1 (engrailed homeobox 1)
- CCDC59 (coiled-coil domain containing 59)
- GABRA4 (gamma-aminobutyric acid type A receptor subunit alpha4)
- CYP2A7 (cytochrome P450 family 2 subfamily A member 7)
- FGF5 (fibroblast growth factor 5)
- CD3G (CD3 gamma subunit of T-cell receptor complex)
- PANK3 (pantothenate kinase 3)
- UTP14A (UTP14A small subunit processome component)
- ITGB6 (integrin subunit beta 6)
- CNOT4 (CCR4-NOT transcription complex subunit 4)
- DUSP3 (dual specificity phosphatase 3)
- HCFC2 (host cell factor C2)
- PKDREJ (polycystin family receptor for egg jelly)
- BAP1 (BRCA1 associated deubiquitinase 1)
- ANKRD10 (ankyrin repeat domain 10)
- GINS2 (GINS complex subunit 2)
- PPP1CC (protein phosphatase 1 catalytic subunit gamma)
- BAG4 (BAG cochaperone 4)
- TBXA2R (thromboxane A2 receptor)
- PRKAR1A (protein kinase cAMP-dependent type I regulatory subunit alpha)
- G3BP1 (G3BP stress granule assembly factor 1)
- AKR1A1 (aldo-keto reductase family 1 member A1)
- CALU (calumenin)
- CAMK1D (calcium/calmodulin dependent protein kinase ID)

Down-regulated or lower (97):
ADAMTS2 ADCY1 ADH5 ADRA1A AGGF1 AHCYL2 AKAP13 AKAP9 ALDH9A1 ALDOA ANKRD12 ANXA2P3 APAF1 AURKA BMAL1 BMP1 BRD3OS BZW1 C1orf56 CACYBP CANT1 CBLL1 CD81 CDC16 CENPC
CENPN CHAF1B CHD3 CHST5 CLEC1B CLEC4E CLN3 COPB2 COX7A2 COX7B CPD CRISP3 CRK CRY2 CRYBB1 CTNNA1 CWH43 CYP2W1 DKFZP434A062 DNPH1 DPY19L2P2 DSP DST DTL ELK4
ELP5 EML3 EP300 EPAS1 FLAD1 FYN GABBR1 GALE GFRA3 GLOD4 H2BC8 HFE HLA-DPA1 HLTF HSPH1 IDUA IGHM IL16 ITGA2B ITSN1 KNG1 MACF1 MAP4K4 MAPKAPK5-AS1 MELK
NAV2 NR2E3 NR4A3 OGT OSER1 PMM2 PSG3 PVALB PVR RBM15B RETREG1 RFX5 RPL39L RRP8 SHLD2 SRC THAP11 TMEM258 TOX4 TRIM2 TSPAN4 UBE2L6
